Bimatoprost_NCI-H1792
Homo sapiens, Harmonizome dataset Tahoe Therapeutics Tahoe 100M Perturbation Atlas

Bimatoprost perturbation in NCI-H1792 cell line (Tahoe Therapeutics)

Set type: drug perturbation
Association: gene-drug perturbation associations by differential expression of gene following drug perturbation
Measurement: gene expression by RNA-seq

Increased expression (100):
- AKAP12 (A-kinase anchoring protein 12)
- HMGA2 (high mobility group AT-hook 2)
- SOD2 (superoxide dismutase 2)
- ABTB2 (ankyrin repeat and BTB domain containing 2)
- MAGI2 (membrane associated guanylate kinase, WW and PDZ domain containing 2)
- HIPK2 (homeodomain interacting protein kinase 2)
- SIPA1L1 (signal induced proliferation associated 1 like 1)
- MAP4K4 (mitogen-activated protein kinase kinase kinase kinase 4)
- FAM20C (FAM20C golgi associated secretory pathway kinase)
- LOX (lysyl oxidase)
- SMAD3 (SMAD family member 3)
- FN1 (fibronectin 1)
- HIVEP2 (HIVEP zinc finger 2)
- PRELID2 (PRELI domain containing 2)
- ASPH (aspartate beta-hydroxylase)
- TANC2 (tetratricopeptide repeat, ankyrin repeat and coiled-coil containing 2)
- DIP2C (DIP2 acetate--CoA ligase C (putative))
- PPFIBP1 (PPFIB scaffold protein 1)
- FKBP5 (FKBP prolyl isomerase 5)
- GFPT2 (glutamine--fructose-6-phosphate transaminase 2)
- IMMP2L (inner mitochondrial membrane peptidase subunit 2)
- INTS6 (integrator complex subunit 6)
- NAV2 (neuron navigator 2)
- GAREM1 (GRB2 associated regulator of MAPK1 subtype 1)
- ABL2 (ABL proto-oncogene 2, non-receptor tyrosine kinase)
- NEBL (nebulette)
- ALCAM (activated leukocyte cell adhesion molecule)
- MYH9 (myosin heavy chain 9)
- ZNF638 (zinc finger protein 638)
- AADAC (arylacetamide deacetylase)
- EFNA5 (ephrin A5)
- NTN4 (netrin 4)
- TGM2 (transglutaminase 2)
- ZSWIM6 (zinc finger SWIM-type containing 6)
- TBC1D8 (TBC1 domain family member 8)
- TPST1 (tyrosylprotein sulfotransferase 1)
- ERRFI1 (ERBB receptor feedback inhibitor 1)
- LHFPL2 (LHFPL tetraspan subfamily member 2)
- IRAK3 (interleukin 1 receptor associated kinase 3)
- MACF1 (microtubule actin crosslinking factor 1)
- SDK1 (sidekick cell adhesion molecule 1)
- EPS8 (EGFR pathway substrate 8, signaling adaptor)
- DCBLD2 (discoidin, CUB and LCCL domain containing 2)
- PDLIM5 (PDZ and LIM domain 5)
- GALNT1 (polypeptide N-acetylgalactosaminyltransferase 1)
- EEF1A1 (eukaryotic translation elongation factor 1 alpha 1)
- MYO10 (myosin X)
- LAMC1 (laminin subunit gamma 1)
- NRCAM (neuronal cell adhesion molecule)
- MYC (MYC proto-oncogene, bHLH transcription factor)
- PALM2AKAP2 (PALM2 and AKAP2 fusion)
- TRIO (trio Rho guanine nucleotide exchange factor)
- GBE1 (1,4-alpha-glucan branching enzyme 1)
- ADAMTS14 (ADAM metallopeptidase with thrombospondin type 1 motif 14)
- AHNAK (AHNAK nucleoprotein)
- PLOD2 (procollagen-lysine,2-oxoglutarate 5-dioxygenase 2)
- STXBP5 (syntaxin binding protein 5)
- GALNT18 (polypeptide N-acetylgalactosaminyltransferase 18)
- CAPRIN2 (caprin family member 2)
- RAD51B (RAD51 paralog B)
- SMYD3 (SET and MYND domain containing 3)
- ZMYND11 (zinc finger MYND-type containing 11)
- UTRN (utrophin)
- RNF144A (ring finger protein 144A)
- RHCG (Rh family C glycoprotein)
- APP (amyloid beta precursor protein)
- MT2A (metallothionein 2A)
- TUT7 (terminal uridylyl transferase 7)
- ZBTB16 (zinc finger and BTB domain containing 16)
- ATXN1 (ataxin 1)
- LRMDA (leucine rich melanocyte differentiation associated)
- HNRNPA2B1 (heterogeneous nuclear ribonucleoprotein A2/B1)
- KSR1 (kinase suppressor of ras 1)
- NPAS2 (neuronal PAS domain protein 2)
- DYNC1H1 (dynein cytoplasmic 1 heavy chain 1)
- BZW1 (basic leucine zipper and W2 domains 1)
- LOXL2 (lysyl oxidase like 2)
- HSPA8 (heat shock protein family A (Hsp70) member 8)
- DOCK4 (dedicator of cytokinesis 4)
- CPNE1 (copine 1)
- IL1R1 (interleukin 1 receptor type 1)
- ANO6 (anoctamin 6)
- HDAC4 (histone deacetylase 4)
- ZBTB38 (zinc finger and BTB domain containing 38)
- MYOF (myoferlin)
- CRIM1 (cysteine rich transmembrane BMP regulator 1)
- SORBS2 (sorbin and SH3 domain containing 2)
- ZC3H12C (zinc finger CCCH-type containing 12C)
- RFFL (ring finger and FYVE like domain containing E3 ubiquitin protein ligase)
- DST (dystonin)
- NABP1 (nucleic acid binding protein 1)
- NEDD4L (NEDD4 like E3 ubiquitin protein ligase)
- ANGPTL4 (angiopoietin like 4)
- ITGA10 (integrin subunit alpha 10)
- CCSER1 (coiled-coil serine rich protein 1)
- BIRC3 (baculoviral IAP repeat containing 3)
- MLPH (melanophilin)
- IRAK2 (interleukin 1 receptor associated kinase 2)
- WWOX (WW domain containing oxidoreductase)
- STK38L (serine/threonine kinase 38 like)

Decreased expression (100):
TMSB10, VIM, GAPDH, IGFBP3, PDE4D, FTL, P4HB, STC1, TIMP1, S100A6, CAMK1D, CXCL8, KDM2A, PTPN12, OSMR, RBPJ, TFPI2, NAMPT, ABCA1, MEF2A, GOLGA4, PTMA, SCD, RICTOR, FTH1,
GLCCI1, DPYD, SERPINE2, ZMYND8, RAB1A, LRRFIP1, B2M, TMEM165, RPS19, CDCP1, MRPS6, EGR1, HMGA1, ZFP36L1, PHLDA1, IFI6, FNDC3B, RAP1B, SNX9, FNBP1, RPL35A, ITPR1, EIF1, ETV6, SETD5,
EDIL3, PTGS2, BTG1, LMAN1, WSB1, NRP1, KMT2E, CSGALNACT1, RBMS3, MARCKS, ERO1A, NDRG1, TPT1, CYP1B1, PDIA3, ENO2, APBB2, RALA, DENND4A, PRRC2C, UBA6, RPS6, NPC1, GRB10, MAP1LC3B,
RPS21, CDH2, POTEF, NFAT5, PKM, DLG1, PAPPA, VRK2, RPS6KA3, DNAJC1, USP34, RPL36, RPLP1, PTGIS, LGALS1, ITCH, LOC102724023, RPS13, MAP1B, RABGEF1, RNF24, SPRED2, RPL37A, SOX4, MTSS1
